Set: orphenadrine-3883
Species: Homo sapiens
Database: Enrichr library Old CMAP
Set type: genes differentially expressed after treatment with a drug or compound
Resource: http://www.broadinstitute.org/cmap/

Up-regulated or higher (100):
BCL2L10, CD58, PEG10, SARM1, EYA3, MADCAM1, TRIM36, CLIP4, KCNJ5, HOXB2, CUL2, MED25, ADGRA2, SLC35G2, CACNA1I, THBS4, TDRKH, SLC6A9, ANGPTL2, KSR1, STS, PCDHGA3, RASGRP2, SH3BP2, KLHL29,
PTHLH, PML, ITIH2, EGR4, NNAT, HPGDS, MYH7, ARSD, TRIB2, EWSR1, CRTC1, CPQ, IGHA1, PPP2R5B, CNN1, ARHGAP44, NR2E3, ALOXE3, IGL, DIO2, LOC100288941, S100A11, PKP2, MYL4, DGCR5,
MAPT, PKNOX2, CYLD, SCNN1A, ETV7, SLC12A4, THAP9, RGS12, NEB, ACVR1B, NUP54, RECQL5, ADAM5, IRF4, MAP2K5, CR1, XIAP, FSCN1, NFKB2, SH3GL3, LRP12, PLD1, LHX5, ENOX1, KRT8,
NUP188, NKX2-5, MINDY2, SLC28A1, ICA1, L1CAM, TPM2, PDZK1IP1, CNIH3, TRPM2, ZFAND5, HOXB5, TSC2, PAK6, TMT1A, PARVA, LCOR, CXCR4, SYDE1, CREBBP, MFAP5, TSPAN9, PSCA, CFAP45, MARK2

Down-regulated or lower (100):
- USP20 (ubiquitin specific peptidase 20)
- ALS2CL (ALS2 C-terminal like)
- HIVEP3 (HIVEP zinc finger 3)
- STARD5 (StAR related lipid transfer domain containing 5)
- PLCD1 (phospholipase C delta 1)
- NME5 (NME/NM23 family member 5)
- CHRM3 (cholinergic receptor muscarinic 3)
- SIRT4 (sirtuin 4)
- TUT1 (terminal uridylyl transferase 1, U6 snRNA-specific)
- MAP2 (microtubule associated protein 2)
- PTPRS (protein tyrosine phosphatase receptor type S)
- SLC44A1 (solute carrier family 44 member 1)
- STARD3 (StAR related lipid transfer domain containing 3)
- VIPR1 (vasoactive intestinal peptide receptor 1)
- FSTL3 (follistatin like 3)
- JMJD4 (jumonji domain containing 4)
- CIDEB (cell death inducing DFFA like effector b)
- TGFB1I1 (transforming growth factor beta 1 induced transcript 1)
- KPTN (kaptin, actin binding protein)
- NUDT18 (nudix hydrolase 18)
- FKBP10 (FKBP prolyl isomerase 10)
- GAMT (guanidinoacetate N-methyltransferase)
- DHRS3 (dehydrogenase/reductase 3)
- HOXC5 (homeobox C5)
- FLJ22184
- H1-3 (H1.3 linker histone, cluster member)
- CD8A (CD8 subunit alpha)
- SPTBN2 (spectrin beta, non-erythrocytic 2)
- CD3D (CD3 delta subunit of T-cell receptor complex)
- FARP2 (FERM, ARH/RhoGEF and pleckstrin domain protein 2)
- DAPP1 (dual adaptor of phosphotyrosine and 3-phosphoinositides 1)
- TPCN1 (two pore segment channel 1)
- ZNF668 (zinc finger protein 668)
- MMP2 (matrix metallopeptidase 2)
- LYL1 (LYL1 basic helix-loop-helix family member)
- DENND2B (DENN domain containing 2B)
- ERN2 (endoplasmic reticulum to nucleus signaling 2)
- MAOB (monoamine oxidase B)
- RND1 (Rho family GTPase 1)
- IFI35 (interferon induced protein 35)
- NALF1 (NALCN channel auxiliary factor 1)
- MMRN2 (multimerin 2)
- SYNC (syncoilin, intermediate filament protein)
- TFDP3 (transcription factor Dp family member 3)
- SOAT2 (sterol O-acyltransferase 2)
- GCNT2 (glucosaminyl (N-acetyl) transferase 2 (I blood group))
- SLC7A9 (solute carrier family 7 member 9)
- CBX7 (chromobox 7)
- THBS3 (thrombospondin 3)
- SMARCD3 (SWI/SNF related BAF chromatin remodeling complex subunit D3)
- DEF6 (DEF6 guanine nucleotide exchange factor)
- EXD3 (exonuclease 3'-5' domain containing 3)
- H2BC14 (H2B clustered histone 14)
- KRT15 (keratin 15)
- CUZD1 (CUB and zona pellucida like domains 1)
- CD82 (CD82 molecule)
- ELMO3 (engulfment and cell motility 3)
- EGFL7 (EGF like domain multiple 7)
- FAM50B (family with sequence similarity 50 member B)
- CYP17A1 (cytochrome P450 family 17 subfamily A member 1)
- BST2 (bone marrow stromal cell antigen 2)
- FIP1L1 (factor interacting with PAPOLA and CPSF1)
- LOC390998
- ARHGEF1 (Rho guanine nucleotide exchange factor 1)
- KLK8 (kallikrein related peptidase 8)
- WNT16 (Wnt family member 16)
- MMP17 (matrix metallopeptidase 17)
- NFKBIL1 (NFKB inhibitor like 1)
- CDKN2D (cyclin dependent kinase inhibitor 2D)
- TNFRSF14 (TNF receptor superfamily member 14)
- KYAT1 (kynurenine aminotransferase 1)
- SCARA3 (scavenger receptor class A member 3)
- PODXL2 (podocalyxin like 2)
- TFF2 (trefoil factor 2)
- VIM (vimentin)
- ITM2C (integral membrane protein 2C)
- NPPA (natriuretic peptide A)
- RECQL4 (RecQ like helicase 4)
- KCNK12 (potassium two pore domain channel subfamily K member 12)
- CYP2B7P (cytochrome P450 family 2 subfamily B member 7, pseudogene)
- FOXI1 (forkhead box I1)
- DSCAM (DS cell adhesion molecule)
- SLC2A11 (solute carrier family 2 member 11)
- MRPL52 (mitochondrial ribosomal protein L52)
- DYNC2H1 (dynein cytoplasmic 2 heavy chain 1)
- ZNF205 (zinc finger protein 205)
- SIX1 (SIX homeobox 1)
- HPS6 (HPS6 biogenesis of lysosomal organelles complex 2 subunit 3)
- SECTM1 (secreted and transmembrane 1)
- RCN1 (reticulocalbin 1)
- EMP3 (epithelial membrane protein 3 (MAM blood group))
- OR1D2 (olfactory receptor family 1 subfamily D member 2)
- SIGLEC15 (sialic acid binding Ig like lectin 15)
- CIDEC (cell death inducing DFFA like effector c)
- RASSF1 (Ras association domain family member 1)
- KCNS1 (potassium voltage-gated channel modifier subfamily S member 1)
- CACNA1H (calcium voltage-gated channel subunit alpha1 H)
- CIC (capicua transcriptional repressor)
- FURIN (furin, paired basic amino acid cleaving enzyme)
- PLEKHA6 (pleckstrin homology domain containing A6)
